# pergolide

Organism: Homo sapiens
Source: DSigDB
Evidence: expression signature from Connectivity Map microarrays

Down in HL60 cells (340):
ABCE1, ABCF2, ACACA, ADGRA3, ADRB2, AGPAT5, AHSA1, AIMP2, AK2, AK4, AKAP1, ALDH18A1, ALDH5A1, ALG3, AMD1, ATAD3A, ATF5, BAG2, BATF3, BCAT1, BCL11A, BCL2, BCS1L, BOP1, BRIX1,
BYSL, C8orf33, CA2, CAD, CBS, CCDC85B, CCDC86, CCNA1, CCND2, CD302, CDC42EP3, CHORDC1, CHST12, CIAPIN1, CLEC11A, CLUH, COA4, COQ8A, CTH, CTPS1, CTSG, DCTPP1, DDX10, DDX18, DDX19A,
DDX21, DDX31, DESI1, DHCR24, DIMT1, DKC1, DLEU1, DLX2, DNAAF5, DNAJA1, DNAJC12, DTNA, DZIP1, EBNA1BP2, EBP, EEF1E1, EEF2KMT, EIF1AX, EIF2B3, EIF3B, EIF3J, EIF4E, EIF4EBP1, EIF5B, ELOVL6,
EMG1, ENDOG, ENOPH1, ENTR1, ERLIN1, ERO1A, EXOSC2, EXOSC4, EXOSC5, EXOSC7, FAM216A, FAR2, FARSA, FASN, FASTKD4, FBXO41, FCGR1BP, FKBP4, FLT3, FTSJ1, FUT4, FUT7, FXN, GAR1, GART,
GNL3, GPD1L, GRB10, GRPEL1, GSPT1, GTPBP4, HAUS7, HDHD5, HEATR1, HGF, HGH1, HMGCR, HMGCS1, HMOX2, HSPA1A, HSPA1B, HSPB1, IDH3A, IDI1, IFRD2, IFT57, IMP4, IPO4, IRF8, ISOC2,
JAG2, KAZN, KBTBD11, KCNN2, KIAA0485, KIAA0930, LAMP5, LARP1, LGR4, LOC101060521, LRP8, LSS, LY75-CD302, MAK16, MAN1C1, MAPK12, MAT2A, MDN1, METTL1, METTL8, MFNG, MIR3658, MIR664B, MMACHC, MRPL12,
MRPL4, MRPS12, MRPS17, MRPS34, MRTO4, MSMO1, MSTO1, MSTO2P, MYBBP1A, MYC, NARS2, NAT10, NDUFAF4, NEFH, NIP7, NOC3L, NOL6, NOL8, NOLC1, NOP14, NOP16, NR1D2, NR2F2, NREP, NSDHL,
NUFIP1, PA2G4, PAICS, PALM2AKAP2, PAM16, PCOLCE2, PDCD11, PDSS1, PER2, PES1, PFAS, PFDN2, PFKM, PHB1, PLA2G4A, PLXNA1, PNO1, POLR1C, POLR1G, POLR3E, POLR3K, POLRMT, POP1, PPAN, PPAN-P2RY11,
PPAT, PPRC1, PRDM13, PRDX4, PRKX, PRKY, PRMT3, PRPS1, PRR3, PRTN3, PSAT1, PSMG1, PSTPIP2, PTGER4, PUM3, PUS1, PUS7, PWP1, PWP2, PYCR1, RABGGTB, RAC3, RASGRP2, RBFA, RBM19,
RCL1, REXO2, REXO4, RGS16, RIOX2, RLIG1, RNF126, RNH1, RPIA, RPP40, RRP1, RRP12, RRP15, RRP1B, RRP7A, RRP9, RRS1, RSAD1, RUVBL1, SCAMP1, SCARB1, SCD, SCO2, SCRIB, SDF2L1,
SEH1L, SERPINB10, SETD4, SETD6, SIGMAR1, SLC16A1, SLC17A9, SLC19A1, SLC19A2, SLC1A5, SLC25A32, SLC27A2, SLC27A5, SLC29A1, SLC29A2, SLC2A1, SLC39A14, SLC39A4, SLC39A6, SLC43A1, SLC5A6, SLC7A1, SLC7A6, SLIRP, SNAPC4,
SNHG17, SNORA56, SNORA5B, SNORD19B, SNORD45A, SNORD45B, SNORD45C, SNU13, SPTBN1, SQLE, SRM, SRRD, SRSF7, SSB, STC2, STOM, STRA13, SUPV3L1, TAF4B, TARBP1, TASOR2, TCOF1, TERT, TFB2M, TFRC,
TIMM13, TIMM44, TMEM97, TNS1, TOMM40, TPD52, TRAF3, TRHDE, TRIM14, TRMT11, TSEN2, TSLIG3A, TSR1, TTC27, TTLL12, TUBGCP4, TWNK, UAP1, UBE2J1, UCHL5, UCK2, UMPS, UNG, URB1, URB2,
UTP20, UTP25, VARS1, VDAC3, WDR12, WDR3, WDR43, WDR74, WDR77, WT1, XBP1, YRDC, ZNF593, ZNF692, ZNHIT6

Up in HL60 cells (312):
ABCA1, ACTG1P4, ACVR1, ADD3, ADGRE2, AKAP13, ALAD, AMY1A, AMY1B, AMY1C, AMY2A, AMY2B, AMZ2, ANKRD10, ANXA1, ANXA2, ANXA2P2, APOBR, APOLD1, AREG, ARHGAP25, ARHGEF3, ARHGEF40, ARL4C, ARNT,
ARRB2, ASAH1, ASF1B, ATXN1, AXL, B4GALT1, BAZ2B, BBS4, BCL3, BCL6, BEX1, BNIP3L, BRD8, BTG1, BTG2, CACNA2D3, CALHM2, CASP1, CCDC28A, CCL20, CCL22, CCND3, CCNG2, CCR1, CD38,
CD55, CD86, CDC25C, CDK19, CDKN1A, CDKN2C, CEL, CENPE, CFLAR, CHKB-CPT1B, CHN2, CHST2, CIT, CLCN3, CLDND1, CNR2, COL7A1, CPD, CPT1B, CREM, CSGALNACT1, CTSB, CTSK, CUL4B, CYBB,
CYLD, CYP1B1, CYTH1, CYTH4, CYTIP, DDAH2, DDB2, DDIT4, DECR1, DNAH17, DOCK4, DSE, DUSP22, DUSP4, E2F8, EMP1, ENTPD1, EPB41L3, ERMAP, ESPL1, F11R, FADS3, FAM111A, FAM13A, FCER1G,
FCGR2A, FGL2, FGR, FILIP1L, FLOT1, FLRT2, FMNL1, FOXN3, FPR1, FTH1, FTH1P5, FUCA1, GAB2, GABARAPL1, GABARAPL3, GALC, GAS7, GBP2, GNG11, GNG7, GOLGB1, GPR137B, GPR183, GPR65, GPSM2,
GPSM3, GTSE1, H1-2, H2AC18, H2AC19, H2AC6, H2BC12, H2BC12L, H2BC5, HBEGF, HBP1, HCK, HERPUD1, HGSNAT, HLA-DRA, HLA-E, HMGB3, HMGCL, HNRNPD, HPSE, ID2, ID2B, IER3, IFI30, IFNAR2,
IGFLR1, IL10RA, IL10RB, IL1RN, INAVA, ING4, IQGAP1, ISG20, ITGAV, KHNYN, KIFC1, KLHL24, KRCC1, KYNU, LASP1, LGALS1, LITAF, LMBRD1, LOC100506718, LPAR2, LPAR6, LPP, LPXN, LRP10, LXN,
MAFB, MAGEF1, MALT1, MANBA, MARF1, MEF2C, MEGF9, MIA-RAB4B, MICAL2, MIR1178, MIR124-1, MIR124-1HG, MKI67, MPPE1, MTMR11, MX2, NBR1, NCF2, NCOA2, NCOA3, NDE1, NEK2, NEMP1, NFIL3, NINJ1,
NIT1, NQO2, NR4A2, OSBPL11, PACSIN2, PADI4, PAN2, PDE3B, PDE4B, PDE4D, PECAM1, PELI2, PHF21A, PHTF1, PIK3R2, PINK1, PLA2G7, PLAUR, PLCB1, PLEKHA2, PLEKHO2, PLPP1, PLSCR1, POLD4, POLI,
PPARD, PPP1R16B, PPP2R5C, PRKAR1A, PRKCB, PSEN1, PTGS2, PTPN22, PTPRC, PTPRE, RAB11FIP1, RAB31, RAB4B, RAPGEF2, RASAL1, RBM47, RCBTB2, RGS1, RGS2, RIN3, RNASE6, RPS6KA2, RUBCN, RUNX3, RXRA,
S100P, SAMSN1, SASH3, SAT1, SDC2, SDCBP, SEC14L1, SECISBP2L, SEL1L3, SERPINB1, SGK1, SH2B3, SH3TC1, SIGLEC7, SIPA1L1, SLA, SLC16A10, SLC31A2, SMOX, SMPDL3A, SP100, SPOCK1, SPTAN1, SSH1, SYNJ1,
SYNRG, TBL1X, TGM5, THBS1, THEMIS2, TIMP1, TK1, TMT1A, TNFAIP6, TNFRSF1B, TNFRSF21, TPM4, TRAC, TRAF3IP2, TRAF3IP3, TRAJ17, TRAV20, TREM1, TRIM38, TRIOBP, TROAP, TSC22D3, TSPAN31, TUT7, TXNIP,
TYROBP, VCAN, VRK2, WBP1L, WDR45, WIPI1, YPEL5, ZER1, ZFP36, ZFYVE16, ZMIZ1, ZSWIM8
